Ap-1 Dependent Negative Myometrium GSE128237 1
Homo sapiens, Enrichr library RNAseq Automatic GEO Signatures Human

Study: GSE128237
Set type: genes differentially expressed between conditions of a GEO RNA-seq study

Up-regulated or higher (250):
A4GALT, ABCC3, AC007192.4, AC234582.1, AC255361.1, ACTC1, ACVR1B, ADAM17, ADAMTS18, ADGRL4, AL034550.1, APPBP2, ARL5B, ARL8A, ARRDC3, ATF7IP, ATG3, ATXN1L, B4GALT5, BAZ2A, BCL2, BCL6, BCL9L, BRD2, BRINP1,
BRIX1, BTG1, BTG2, C1orf35, CAMTA1, CAPN6, CBLB, CDC34, CDH5, CDKN1B, CDKN1C, CEBPD, CHD7, CHST3, CLDN11, CLEC1A, CLIP2, CLSTN2, CNOT6L, CNOT8, CRY2, CSF1, CTXN1, CXCR5, DAAM1,
DCHS1, DCP1A, DESI2, DNAJB9, DUSP4, EDN1, EFNA1, EIF1B, EIF4A3, EIF4EBP2, ELL, ESAM, FAM43A, FASTKD5, FBXL19, FHDC1, FLOT2, FLT4, FMO2, FOS, FOSL2, FOXO1, FRMD8, FTH1P10, G0S2,
GABARAPL1, GABRR2, GIPC3, GOLT1B, GPD2, GPR4, GSR, GXYLT1, HBP1, HEYL, HIC2, HIVEP1, HOXC13, HSD11B1, HSPB1, ID3, IFNGR1, IFRD1, IL6R, ILRUN, IPMK, IRAK2, ISY1-RAB43, ISYNA1, ITGB7,
JADE3, JAG2, JARID2, KBTBD2, KCNC3, KCTD5, KDM3A, KLF11, KLF4, KLHDC3, KLHDC8B, KLHL15, LATS2, LIMCH1, LMBR1L, LRATD2, LSMEM1, LYPLA2, MAP3K1, MAP3K2, MINPP1, MKNK2, MMADHC, MMP11, MMRN2,
MPZL2, MRNIP, MSL1, MTSS2, NACC2, NAMPT, NEK7, NIPA1, NOL4L, NOSTRIN, NOVA2, NQO1, NR0B1, NR5A2, NRARP, NTN4, NYNRIN, OGFRL1, OSGIN1, PAG1, PALMD, PDCD4, PDGFB, PER1, PFKFB3,
PIAS4, PIK3IP1, PIM1, PIM3, PLEKHB2, PLXNA2, PNRC1, POLR2A, PPIF, PRDX1, PREX2, PRKCH, PRR15, PRXL2B, PTCH1, PTGR1, PTPN1, PTPRU, RAB5IF, RAP2C, RAPGEF2, RAPGEF4, RASGRF2, RBM15, RCE1,
RETREG3, RGCC, RHOB, RIOK3, RIT1, RLF, RNF217, RNF38, RNF44, ROBO4, RP11-111M22.2, RP2, RPL24P8, S100A10, S1PR1, SAMD8, SEMA6B, SHE, SHROOM4, SLC17A5, SLC40A1, SLC43A2, SLC6A6, SLC7A11, SMCR8,
SMOX, SNAI1, SNRK, SNX3, SOS2, SPATA2, SQOR, SQSTM1, SRXN1, STAB1, STAG2, STON1-GTF2A1L, SWAP70, TBC1D13, TBX2, TCF20, TGFBR2, TKT, TLNRD1, TM4SF1, TM4SF18, TMED5, TMED7-TICAM2, TMEM11, TMEM70,
TOPORS, TP53, TRIB1, TSKU, TUT7, TVP23B, TXN, TXNRD1, UBAP1, UGCG, UHMK1, UNC13A, VWF, WNT2B, YOD1, YPEL2, YRDC, YTHDC1, ZBTB10, ZCCHC3, ZFP36, ZFP92, ZNF622, ZNF704, ZSWIM4

Down-regulated or lower (250):
ABCA9, ABI3BP, AC008522.1, ACKR4, ACO2, ADAM12, ADAMTS1, ADAMTS6, ADAMTSL1, ADCY2, ADCY7, ADGRD1, ADGRL1, AIG1, AL354828.2, ALPL, AMPD3, ANGPT1, ANKRD36C, ANTXR2, ARHGAP22, ARMH4, ARNT2, ASAP2, ATP2B1,
ATP6V0A1, AUTS2, BDKRB1, BEND6, BMS1P11, C10orf90, C14orf132, C1orf216, C1QTNF5, CACNA1C, CACNB4, CAMK2N1, CC2D2A, CCDC180, CCIN, CCL11, CDCA7L, CEMIP, CHRD, CLMP, CMKLR2, CNEP1R1, COL13A1, COL8A1, COL8A2,
CPLANE1, CPS1, CRISPLD2, CRLF2, CSPG4P12, CSRP2, CTC-432M15.3, CTD-2287O16.1, CTSO, CYP20A1, CYP3A7-CYP3A51P, DCAF17, DCBLD2, DCTN1, DNAJC30, DNPH1, DOK5, DYNC2H1, DZIP1, ECM2, EGFR, EMC10, EMC7, EOGT, EPS8L2,
EVC, EVC2, EVL, EXD1, FAM86DP, FBF1, FBLN7, FERMT1, FIBIN, FMN1, FRMD5, FZD7, GALNT12, GALNT5, GBA1LP, GCNT1, GEN1, GLB1L, GLIPR2, GLRB, GLT8D2, H2BP1, H3-7, HEPH, HMGA2,
HSPB6, HYDIN, HYDIN2, IFFO1, IFT81, IL33R, INTS7, ITGA2, KCNJ5-AS1, KCNMA1, KIAA1549L, KIF26B, KIRREL3, KLHL22, KLHL29, KLHL4, KNDC1, LFNG, LGR4, LIMS3, LOXL1, LRRC49, LRRC8E, MAPK10, METAP1D,
MFAP4, MFAP5, MNS1, MOCOS, MR1, MSI2, MSTO1, MTCL1, MYH1, MYH10, MYH2, NAALADL2, NAP1L3, NCKAP5, NEXN, NGF, NHS, NID1, NIPAL3, NLRP10, NPIPP1, NRP2, NSUN5P1, P4HTM, PABPC1L,
PC, PCYOX1L, PDE10A, PEBP1, PLAU, POGLUT1, POGLUT2, POP5, PPP2R3A, PPP3CC, PRDM8, PRICKLE1, PRKAA2, PRSS12, PSG1, PSPH, PTGFR, PTPRD, PTX3, RAB33A, RAC3, RAP1BP1, RCN2, RECK, RGS4,
RGS7BP, ROR2, RP11-1212A22.1, RP11-1223D19.1, RP11-290H9.2, RP11-330M2.4, RP11-432B6.3, RP11-512M8.5, RP11-568K15.1, RP11-958N24.1, RPSAP52, RUNX2, SCG5, SCMH1, SCN9A, SDC1, SEMA3C, SERPINF1, SH3D19, SHANK2, SHC3, SIPA1L1, SLC16A2, SLC26A1, SLC30A9,
SLC33A2, SLC39A13, SLC44A1, SLC45A1, SLC47A1, SLX1B, SMO, SMYD3, SPIN3, SSC5D, SSPN, STAC3, SYNC, SYTL2, TANC2, TBCK, TCEA1, TCF21, TCTN1, TENM2, TENM4, TENT5A, THTPA, TICAM2, TLCD5,
TMEM119, TMEM154, TMEM168, TNIK, TPBG, TRERF1, TSHZ2, TSHZ3, TSLP, TSPAN5, TUBE1, TWSG1, VASN, VCAM1, VEGFC, VEPH1, ZBED3, ZFHX2, ZFHX4, ZKSCAN7, ZNF365, ZNF474, ZNF594, ZNF658B, ZSCAN26
